Organism: Homo sapiens
Source: Enrichr library RummaGEO DrugPerturbations 2025
Set type: genes differentially expressed after treatment with a drug or compound
Resource: https://rummageo.com/

Up-regulated or higher (229):
A1BG, ACSL4, ADAMTS13, ADAMTS14, ADSS1, AKNA, ALDH1A3, ANOS1, ANXA4, APBA1, ARHGEF40, ARMCX6, ATP6V1F, B3GALT5, BAHCC1, BCAP31, BCHE, BCL11A, BCL11B, BCL9, BCORL1, BMP1, C12orf42, C1GALT1, C1GALT1C1,
C2CD4D, CARD6, CD276, CD37, CDC42EP5, CFTR, CHADL, CHL1, CHURC1, CLIC2, CLRN3, CLSTN3, COMTD1, CPNE4, CTSO, CUEDC1, DCBLD2, DGKI, DHDH, DMBX1, DMRT2, DNAJB2, DNASE1L1, DSG2, EEPD1,
ELMO3, ELOVL4, EOLA1, EOLA2, ERAP2, EVL, F5, F8A2, F8A3, FAM110C, FAM199X, FAM3A, FASTK, FBXO27, FGF13, FHIP2B, FIS1, FKBP9, FN1, FOCAD, FOSL2, FUT8, GATAD1, GNA12, GOLM1,
GPC3, GPX7, GSC, GSPT2, GSTM1, GSTZ1, HDAC8, HEPHL1, HHAT, HHIPL2, HNRNPC, HNRNPH2, HOMER2, HOXA1, HOXC6, IDUA, IGSF9B, IL13RA1, INPP5D, ITGB3, KDM5B, KLHL9, LAMP2, LDOC1, LIMK1,
LINGO2, LRCH2, LRCOL1, LZTS3, MARCKSL1, MASP1, METAP2, MPPE1, MPZ, MSI2, MUC19, MYH10, NAALADL1, NADSYN1, NELL2, NIPSNAP2, NLRP1, NUDT18, NUDT22, NUTM2E, OCRL, PCDHGB2, PCDHGB5, PCED1B, PGAP3,
PGAP6, PIK3C3, PIP4K2A, PLAU, PLCXD1, PLEKHG3, PLXNA3, PLXNB1, POC1B-GALNT4, POLI, PON2, POU2AF3, PRB3, PRUNE2, PTPRE, QPCT, RAB27A, RAB3B, RAB6B, RAP2C, RBMX2, RLIM, RLN2, RNF141, RPH3AL,
RPL12, RPL39, RPL9, RPS6KA6, RTL8A, RUNDC3A, SDSL, SEL1L3, SESN3, SFMBT2, SH3BGRL, SHH, SKAP2, SLAMF7, SLC10A3, SLC16A4, SLC25A23, SLC25A45, SLC44A5, SLC4A2, SLC52A3, SLC9A7, SLITRK1, SMAD7, SMARCA1,
SMPD1, SMPX, SNX12, SNX13, SPSB2, SRPX2, SSC4D, STAG3, STEAP2, SURF1, SUSD1, SUSD6, SYTL1, SYTL2, TAF10, TBC1D10C, TBC1D8B, TCEAL4, TCEAL8, TECPR1, THEM5, THTPA, TMED4, TMEM144, TMEM185A,
TMEM248, TMEM255A, TMEM35B, TMEM92, TNFAIP2, TNFSF13, TRIM22, TRPS1, TSPAN13, TSPAN31, TULP4, TUSC3, UBE2H, UBL4A, UPRT, VAV1, VOPP1, WDR44, WDR7, WFDC13, XIAP, ZBED8L, ZCWPW1, ZDHHC9, ZMAT1,
ZNF394, ZNF606, ZNF641, ZNF75D

Down-regulated or lower (491):
AP1S2, PPP2R2C, CDK16, PDHA1, CEP78, TUBB2B, VDAC1, NFATC2IP, TMPRSS4, SLC60A2, CTNNAL1, ZNF880, PRPF38A, BRCA1, NUDC, MRPS18B, GBP4, TRAP1, MRPL9, NBPF10, NOL7, TFAP2A, MCM3, DAXX, PDE1C,
PCID2, AARS2, CHST13, LRPPRC, NPRL2, ARL6IP1, CNRIP1, BPIFB4, BDNF, PRPF38B, ZNF354C, KHSRP, SARS1, TRIP13, WRNIP1, CDC73, ABCF1, GLYR1, DDB1, PAF1, FBN2, CKS1B, TRMT9B, ZC3H18, AXL,
NUP62, CAVIN1, BRD4, HEXIM1, PARPBP, MRPL40, ATF7IP2, RBM22, WDR76, PRKDC, LRRK2, SAFB, OR2B6, GPRIN1, ST7L, ILF3, PDE3B, CHAF1A, SUV39H1, HSF1, MAEA, CCHCR1, UBAP2L, POPDC1, CDK12,
CLINT1, MTCL2, PTBP1, ACBD5, RAI1, KIF22, ZGRF1, SRD5A1, PPP2R5D, SETDB2, CARM1, CCDC25, TRMU, GLO1, FANCG, SKA3, GCAT, COL4A1, PWP1, FN3KRP, NQO2, ZFP37, FOXJ1, NUP153, EIF4A3,
FANCA, S100A4, CASP8AP2, C8orf48, RSL24D1, FXYD5, ARHGEF10, LARS1, WWC1, RIPOR1, GYPC, MCM4, BIVM, GTF2H2C, TMEM126A, FYN, RHOBTB2, DCLRE1B, ADARB1, CDC27, AARSD1, KNOP1, CCNF, UBFD1, ZDHHC11B,
CDC40, HNRNPH1, HINT1, CHEK2, STMN1, CD99, KCNIP3, LHX4, DEPDC1B, FOXC1, MTRR, PTPN20, RBP7, SMG9, AMPD2, UTP18, ALDH4A1, NSRP1, SLFN11, APBB1IP, WDR17, DCLK2, CHAF1B, ATP1A4, AHCYL1,
FAM167A, SARDH, CALCA, NUP188, CFAP251, CELF2, SEC22B, NCAPH2, RPL7L1, HNRNPM, WDR3, FBLN2, CDC23, C4orf46, GRPEL2, LBR, ERI1, DMBT1, POLR1B, TBC1D2, TFAM, SHCBP1, HLA-DRB4, PLAC8, MCCC2,
KIAA1586, ITPK1, PRMT5, ITGA4, ELP3, ATP6V0A4, COL4A2, GTPBP3, DISP2, SNU13, SAMM50, SYNE3, CDH13, RPL30, SF3A3, PGR, NUP85, RSL1D1, COG4, AATF, NDUFA2, MAPK14, DLC1, NMT2, UQCC6,
SEMA3F, ZNF502, CCAR2, AP2B1, SGF29, CLDN11, DCAF16, NCAPG, PODXL, PGAP1, KPNB1, CLPX, CLIC4, RASGRF1, SMAD5, LIN9, AMPH, PROC, PRELID1, RFC5, MFSD12, DDX20, RFWD3, CUL4A, GTPBP6,
MTF2, TRAPPC2, KDELR2, CMIP, RTP3, ADSL, HDAC3, DFFA, RBBP7, CSPP1, THAP4, SYNM, GGT5, NXPH2, PTTG1, EDARADD, EIF2S3, ATP5PB, SMARCB1, FBXO43, RAET1E, PLAAT5, SMARCE1, SNX3, VTA1,
SPDL1, SUGT1, FMNL1, POLR1D, EXOSC10, BMS1, NUP160, EIF2B4, RUVBL2, CPSF7, THOC3, WT1, TATDN2, CAPN7, RBL1, CEP72, XTBD1, SLC3A2, SUPT3H, GATA2, GNPDA1, AP3S1, LDLRAD3, CSTF2T, EPAS1,
FAM107B, MRPL37, ECM1, NHS, CSDE1, RNASEH2A, ZDHHC11, HSP90AB1, TWIST1, RNF5, COPS5, DDX3X, SH3RF3, SF3B4, EXOSC2, CKAP5, DPAGT1, NDE1, MKRN2, HMCES, TAF15, STRIP1, SLFN12, SNRPC, LSM2,
TAF9, ASAP1, GSTT1, RBBP6, ARMC6, RARS2, ZNF263, EFTUD2, ZWINT, TXLNG, BRD9, BAG6, OSBP2, RAD54B, MACROH2A1, EEIG2, PSG11, CDT1, WDR46, TENM3, EPRS1, WDR47, EN1, LRRC2, STYXL2,
MSLN, COX6B1, RPF2, MRGPRF, PDE8B, MMS22L, PDZD4, TUB, CWC22, CDH4, CANX, CDK5RAP2, AP3B1, TBC1D31, PIMREG, OIP5, TRAM2, OR2T8, PDE4D, TENT4A, GEMIN5, SDHA, CNOT1, ADH5, PES1,
ARHGAP10, SAE1, PLRG1, SMARCD1, FARSA, LYRM7, TRIM33, MAT2A, MDC1, SENP6, UBE2D2, SLC4A8, HERC5, FBL, DONSON, ARHGAP18, UVSSA, LY6E, CSNK2B, TMEM14B, NOL9, SLC25A24, AVPR2, MAP3K14, NUDT21,
AGPAT5, CDKAL1, RPL8, TDP2, RANBP3, EIF3G, UQCRC1, FAM43B, BTN3A3, CASC3, SAP30BP, MED10, DDX27, EIF1AX, IPO5, SLC7A5, PDS5B, PDE10A, TIMM44, PRKCE, SHFL, NANS, C11orf87, MTCL1, WDR74,
TSPAN2, TBX3, GLE1, ITPRIPL2, TCOF1, SSRP1, SUZ12, GJA5, UTP6, SYMPK, WDR36, DDX50, PDHX, GRIP2, SLC6A15, GTF2H2, PPP2R1A, AKAP17A, EPS15L1, IPO11, UBA2, NPM1, MRPS27, LDHA, PRRX1,
PRPF4, ORC3, SEMA3D, PRRC2A, CDC5L, GNL3, TBC1D4, MCMBP, CRIM1, LRRC14B, KDM6A, MRFAP1, SYAP1, VAPA, MTO1, BCAS2, DEK, PEAR1, PHGDH, NUP37, NUAK1, NELFE, DIMT1, LRRK1, SNRPE,
SAR1A, SYNCRIP, PRKG1, MCTP1, CYSTM1, BAG2, C1orf115, FRMD4A, WDFY1, ANAPC1, TMEM14C, NRG2, XPO7, GRIK4, SRP68, ADAMTSL4, SLC27A6, PRPF19, AAMP, PHAX, SMC1A, ECI2, ARHGAP23, EDC4, VPS35,
TLE4, DHFR, EBF1, TENT5C, USP32, SEH1L, CNOT3, CYB5R2, GRAMD1B, HSP90B1, ERCC2, L1CAM, STX6, BCL2L12, FBXO9, ESPL1

Gene list: GSE239844 11 V 12 CRIZOTINIB HUMAN
Study: GSE239844
